Organism: Homo sapiens
Source: CM4AI KOLF21J CRISPRi Gene Perturbation Atlas, Harmonizome

Up-regulated genes (251):
A3GALT2 ABCB11 ACO2 ACSBG2 ACVRL1 ADAMTSL5 AGER AGT AKR7A3 ALDH8A1 ALKAL1 ANKRD22 ANKRD27 APOA5 APOL1 ARSL ASAH2 B3GNT8 BEND6 BIRC3 C11orf16 C11orf91 C1D C1orf162 C1QL2
C22orf42 C6orf58 CALHM1 CATSPER3 CBFA2T3 CCDC83 CCDC87 CCN3 CCNA1 CCR6 CD180 CD34 CDC37L1 CDKN2D CEACAM21 CFAP276 CFAP45 CHAF1B CHRNB2 CHST6 CIMIP2C CIMIP7 CLCA1 CLEC18B CLEC3A
CLRN2 CMYA5 CNR2 CTAGE4 CTXND1 CXCL2 CYSRT1 DCN DCTN5 DEPP1 DKK2 DNAH10 DOC2A EGR3 ESRP2 EZHIP FAM193A FAM246C FAM9B FBXO3 FERMT2 FGF10 FKBP1C FOXD2 FRMPD1
FUT3 GAL3ST2 GALNT9 GAS2L2 GATA4 GIPC1 GJA5 GNG5B GOLGA8M GOLGA8T GPATCH11 GPR26 GPR4 GPR61 GUCD1 GYPE GZMM HAL HEATR9 HLX HMGCLL1 HNRNPH1 HRG HSPA14 HTATIP2
HTR5A IKZF4 IL10RB IL17REL IMPG1 INHBB INSM1 INTS11 ITGAD ITGB2 ITIH2 ITIH4 ITPKA KAT6B KCNT1 KCTD11 KHDC1L KLF1 KLF2 KLHL6 KLK15 KMO KRABD1 KRT83 LAMP5
LCN10 LGALS14 LMNB1 LMOD2 LONP1 LOXHD1 LPO LRCH3 LRRC17 LRRC19 LRRC24 LY6L LYPD5 MC5R MCHR2 MDGA2 MDH2 MEA1 MEIG1 METRNL MRPL32 MRPL50 MYBPC3 N4BP1 NAA11
NCS1 NES NOTO NPAS4 NPFF NT5DC4 NUTM2A NXPE2 NXPH3 OOSP4A OPALIN OR7D2 OSBPL7 OTOR PARP3 PCDHAC2 PCDHGB2 PDE6C PDIA2 PLEKHA6 PNLDC1 PPCDC PPDPFL PPFIA3 PPP1R3G
PRDM12 PRSS22 PTPN22 PTX3 RASGRF1 RBM27 RGPD3 RIIAD1 RND3 RNF216 RNF6 RPTN RTL1 RTP4 S100A10 SAMM50 SENP3 SERINC2 SERINC4 SESN1 SH3GL1 SIDT1 SIGLEC1 SIGLEC15 SIM2
SIRPG SLC13A3 SLC17A3 SLC25A34 SLC52A2 SLC6A2 SLC6A7 SOWAHB SOX1 SPDEF SPG21 SRPX2 STX1B SULT1A4 SUMO1 SWI5 SYNE3 TCEA3 TEKT3 TEKT5 THAP8 TIE1 TMEM219 TMEM232 TMEM238L
TMEM271 TMEM71 TMIE TMPRSS11D TPPP2 TPSB2 TRIM31 TRPC5OS TSKS TTC36 TTLL8 UQCC5 VWA3B VXN WFDC8 XRCC5 ZAR1L ZBTB14 ZC3H13 ZFPM1 ZG16B ZKSCAN3 ZNF212 ZNF474 ZNF549
ZNF771

Silenced gene: KRBOX5
